Gene set: LJP006 HCC515 24H-PD-0325901-0.12
Species: Homo sapiens
Database: Enrichr library LINCS L1000 Chem Pert
Set type: genes differentially expressed after treatment with a drug or compound
Resource: https://clue.io/

Up-regulated or higher (77):
- SNAP25 (synaptosome associated protein 25)
- DEFB1 (defensin beta 1)
- MXRA5 (matrix remodeling associated 5)
- ITGAV (integrin subunit alpha V)
- CFD (complement factor D)
- PDZK1IP1 (PDZK1 interacting protein 1)
- SULT1A1 (sulfotransferase family 1A member 1)
- MYL9 (myosin light chain 9)
- VGLL1 (vestigial like family member 1)
- KLK5 (kallikrein related peptidase 5)
- LITAF (lipopolysaccharide induced TNF factor)
- ACTA2 (actin alpha 2, smooth muscle)
- SMARCA1 (SNF2 related chromatin remodeling ATPase 1)
- FOLR1 (folate receptor alpha)
- H2AC6 (H2A clustered histone 6)
- SELENBP1 (selenium binding protein 1)
- CRYAB (crystallin alpha B)
- C3 (complement C3)
- VAV3 (vav guanine nucleotide exchange factor 3)
- SYT1 (synaptotagmin 1)
- ALDH1A1 (aldehyde dehydrogenase 1 family member A1)
- SERPINA3 (serpin family A member 3)
- SELENOP (selenoprotein P)
- KRT19 (keratin 19)
- PEG3 (paternally expressed 3)
- CFB (complement factor B)
- CD59 (CD59 molecule (CD59 blood group))
- CEBPD (CCAAT enhancer binding protein delta)
- NEFH (neurofilament heavy chain)
- HMGCS1 (3-hydroxy-3-methylglutaryl-CoA synthase 1)
- SLPI (secretory leukocyte peptidase inhibitor)
- ST3GAL5 (ST3 beta-galactoside alpha-2,3-sialyltransferase 5)
- PCP4 (Purkinje cell protein 4)
- ME1 (malic enzyme 1)
- LTBP3 (latent transforming growth factor beta binding protein 3)
- HMOX1 (heme oxygenase 1)
- FNDC3B (fibronectin type III domain containing 3B)
- S100A14 (S100 calcium binding protein A14)
- KCNJ16 (potassium inwardly rectifying channel subfamily J member 16)
- PYCARD (PYD and CARD domain containing)
- CYP1A1 (cytochrome P450 family 1 subfamily A member 1)
- VTCN1 (V-set domain containing T cell activation inhibitor 1)
- IFIT1 (interferon induced protein with tetratricopeptide repeats 1)
- SEL1L3 (SEL1L family member 3)
- STMN2 (stathmin 2)
- FLRT3 (fibronectin leucine rich transmembrane protein 3)
- RARRES1 (retinoic acid receptor responder 1)
- RPS4Y1 (ribosomal protein S4 Y-linked 1)
- PDZK1 (PDZ domain containing 1)
- VAT1 (vesicle amine transport 1)
- PDCD4 (programmed cell death 4)
- EIF1AY (eukaryotic translation initiation factor 1A Y-linked)
- PDGFD (platelet derived growth factor D)
- SCNN1A (sodium channel epithelial 1 subunit alpha)
- CP (ceruloplasmin)
- CAPN1 (calpain 1)
- ZNF91 (zinc finger protein 91)
- KRT7 (keratin 7)
- RBP1 (retinol binding protein 1)
- DDX3Y (DEAD-box helicase 3 Y-linked)
- MAGED2 (MAGE family member D2)
- NPIPB3 (nuclear pore complex interacting protein family member B3)
- ANXA2 (annexin A2)
- SLC16A4 (solute carrier family 16 member 4)
- GLS (glutaminase)
- FOXO3 (forkhead box O3)
- KDM5D (lysine demethylase 5D)
- NUPR1 (nuclear protein 1, transcriptional regulator)
- TM7SF2 (transmembrane 7 superfamily member 2)
- MX2 (MX dynamin like GTPase 2)
- MUC1 (mucin 1, cell surface associated)
- MATN2 (matrilin 2)
- IFI6 (interferon alpha inducible protein 6)
- CDH1 (cadherin 1)
- LGALS3 (galectin 3)
- NTS (neurotensin)
- CRIP1 (cysteine rich protein 1)

Down-regulated or lower (58):
ANK2, ANP32E, BASP1, CA2, CCL19, CCND1, CENPE, CHST2, CLEC2B, CXCL10, CXCL14, CXCL9, DPYSL2, DST, DUSP4, DUSP6, EIF4E, ETS2, ETV1, FSD1, FZD10, G0S2, GAL, GEM, GPER1,
GZMA, IDO1, IER3, IL13RA2, KIF14, MAD2L1, MKI67, MMP12, MMP9, NETO2, NIBAN1, PDE4B, PLEKHM1, PRKAR2B, PSPH, PSRC1, RAPGEF5, RASGRP1, RFC2, RGS1, RGS2, RGS5, RND3, RRM2, SPRY1,
SPRY2, SRGN, SRPK1, TLR4, TMEM158, XIST, YKT6, ZEB1
